Set: motexafin gadolinium (24 h) DB05428 human GSE2189 sample 3128
Species: Homo sapiens
Database: Enrichr library Drug Perturbations from GEO
Study: GSE2189
Set type: genes differentially expressed after treatment with a drug or compound
Resource: http://www.ncbi.nlm.nih.gov/geo/

Up-regulated or higher (198):
AGAP9, DTX2P1-UPK3BP1-PMS2P11, OVGP1, RPL8, DNAJA3, PES1, RPL36, WDR19, RPL31, IARS2, XBP1, ADNP, GTF2H3, PTMAP5, MYL12B, FTH1, EIF6, COX17, UBE3C, CRYAB, EMC7, RPL11, GPX1, RPL27A, PABPC3,
MT1H, EEF1B2, ATP5MC1, MRPL12, DNAJC2, SDC4, RPL26, ATP6AP1, SLC25A15, TPT1, EIF2S3, NDUFA10, RPL18AP3, PARG, TMA7, RPS19, EEF2, RPL13AP6, MIR1244-3, MORF4L1, RPL34, TRA2B, RPS5, NQO1, FTL,
RPS16, POLR2I, PTPRO, MCUB, ANXA4, NGRN, LARS1, RPS8, TM4SF20, CD151, NACA4P, RBCK1, RPL27, RPL12, HNRNPH1, RSL24D1, RPS25, IGFBP2, RPLP0P6, TUBA1A, APP, HSPD1, CCT3, EIF4A2, BEX3,
GAPDH, TMBIM4, TRIB3, RNF115, EIF4EBP1, SLPI, COXFA4, ATP5MC3, MT1HL1, KCTD20, PHGDH, MGAT4B, FTH1P5, LDHA, LOC100505584, RPS26, MT1F, LASP1, IGFBP1, C1QBP, EEF1A1, AFTPH, MT1E, CYC1, SPP1,
SMNDC1, RPL29, RPLP1, ALDOA, SIK1, RPLP0, CYCS, STX1A, CSRP1, EFL1, SNHG32, RPL24, COX5A, MT2A, RPL6, LANCL1, DLD, RPS3A, GCLM, RPS2, TAF7, ATP5F1E, YWHAE, PKD1P1, DSTN,
TNFRSF12A, PKM, RPS4X, MT1G, SINHCAF, HGS, FKBP10, MAFG, RPL19, PCBP2, XPO1, TM4SF5, LUC7L3, PLD3, CCDC51, AKAP12, DLST, PARP6, EEF1A1P9, SRSF9, RPS18, CERS2, SLC30A1, TSC22D1, SSR4,
TRIM16, PMM1, PCBP1, ATP5F1B, G6PD, DRC4, SRSF2, GDF15, NDUFB11, RPL32, ATF4, RPP21, XKR8, LDOC1, TESC, SNURF, TMEM258, KLHDC2, TBCA, PRMT1, CFL1, RPL17, MZT2A, RETSAT, IMPDH2,
SPATA20, GNG12, RPL23, LDHB, POLR2G, PPP1CC, RAN, RACK1, HIGD2A, NME1-NME2, SLC16A4, DDIT4, AADAC, ATP5F1A, CTNNB1, RPL10A, RPS14P3, HSPA1A, MRPS7, BTF3, SKIC2, LOC728825, MT1X

Down-regulated or lower (402):
UQCRB, TARS1, CSNK1D, RPL37A, CEMIP2, MISP, MMP7, ZFHX3, DDX10, RBMX, CPD, SEMA3C, AGR2, CARS1, DAD1, COX7C, FAT1, TIMM8B, RPS9, IDH1, SRP14, COX6A1, EIF4A3, RPS4Y1, CTDNEP1,
CD81, BANF1, RPL15, GPD1L, COX6B1, COX7A2L, CKAP4, STRAP, PFN2, TMEM147, TRMT112, SRP54, GOLM1, UBB, SRPX, B2M, CYP24A1, FBL, UCHL1, CIRBP, DDX21, CREG1, GLI1, TMX2, SLC25A5,
PPP1R11, S100A11, NDUFB1, TLCD3A, EPHX1, GABARAPL2, RCN1, NBPF15, AKR1A1, NCOA4, DYNLL1, SPINT2, IFNGR2, C3, RAC1, ATP6V1F, EHBP1, SSR2, LAMTOR5, ZMPSTE24, AMIGO2, APEX1, TECR, PFKP, RTL8C,
SEC11A, COX6C, RTN3, MAT2B, MARCKSL1, TSKU, LTA4H, HDAC1, ACTN4, NDUFB2, PSENEN, NDUFA1, EIF3E, GNG5, GOT2, APMAP, MRPL4, TMEM50A, FGB, MANF, CHAC1, PRPF19, IGFBP4, PPIA, MUC5AC,
UBA1, GFPT1, PPP2R2A, RPL36A, PSMB7, RPS27A, KRT81, AKR1C3, TMSB10, RIC8A, ANXA1, U2AF1, BTG1, FAU, HLTF, HUWE1, SND1, TCEA1, DPP8, MALL, TOMM6, NTS, ACTG1, ACTB, MMD,
IFITM3, SAT1, FCGBP, MTX1, PFDN5, HMGB3, FN1, HSD17B10, RRAS, AKR1C2, ATP5PD, BAMBI, GPRC5A, ZNF532, ANXA5, NDUFA13, GDI2, COX4I1, RHOC, ARPC1B, PLCXD1, PSME1, KYAT3, SQOR, HLA-DMB,
TUBA4A, RPS12, PRPF8, HNRNPU, PON2, ITFG1, CAPZA1, FGG, TXNDC15, ATP6V1A, TGFBI, CNOT1, SOD1, TTC19, GMPR2, ABCG2, RPL21, MRPL17, HPGD, GHITM, KRT18, OSBPL9, RPS21, H2BC6, RPSA,
S100P, RPS24, CALM2, RPS28, TMED3, ACP2, KRCC1, IRS2, PSMA6, TAGLN2, RPL5, MGST3, FLNA, CHCHD2, CTNND1, TM4SF4, FIBP, SURF1, C5, HLA-C, TFF1, NDUFS2, FBXO7, COA3, TMCO6,
NDUFB4, AMZ2, PSMB5, SLC25A3, RPL23A, RETREG3, HNRNPAB, ARL2, PRKAG1, APOH, RPL39, LXN, ID1, DHRS3, GABARAP, H2BC12, EIF4A1, SERPINE2, SLC3A2, TST, S100A10, NRDC, RPS27L, LRRC59, EIF3K,
EIF2AK1, EIF3H, PLP2, SNRPD2, ATRAID, DAZAP2, RPL35, H3P6, ALDH1A1, UGDH, MUC5B, ANP32B, SCFD1, UXT, SERPINB6, TNFRSF1A, MAT2A, GNAS, EEF1G, RPL7A, PON3, ATP5MJ, BMS1, EIF3D, ANG,
HNRNPA1P10, CARHSP1, RPL18, SLC7A5, RPS20, RPL13A, SEC61B, S100A6, MAN2C1, RPS23, PTGES3, UQCRFS1, IARS1, PPM1G, SELENBP1, LTBR, PARK7, GPX2, HMGA2, HSPA5, LY6E, NOP53, RPL13, RTN4, ITIH2,
RPL36AL, HINT1, FGL1, GCNT3, RPS15, ARPC3, DKK1, PHB2, EIF3F, NHP2, LRP10, MORF4L2, COX7A2, CDC50A, METTL25B, PFN1, PSMC4, S100A4, TUBA1C, VDAC2, PGD, RPA3, TIMP1, ACLY, IFITM2,
NONO, PTDSS1, NDUFV2, CLTA, BLOC1S5, HSP90B1, NDUFA2, RPL30, R3HDM2, NOP10, REXO2, PRDX1, CHMP2A, COMMD9, RARRES1, PRDX4, PCK2, CA12, RPN2, UQCR10, SLC39A14, AP2B1, CD63, CNIH1, TMEM183BP,
SUMO2, SEM1, PSMA1, MIF, BZW1, WDR45B, NDUFS3, CCT4, RPS3, LTBP3, TSPYL5, PRSS23, SLC12A2, PABPC1, CYBA, COQ9, GGNBP2, GSTA4, COX7B, KYNU, RPS15A, CD99, UTP20, SLC38A2, ANXA2,
CCNI, HSP90AB1, RPL41, ZFP36, HLA-A, CALCOCO2, ZNF593, PPIB, RPS13, NDUFS6, EIF3L, POP5, MRPS33, AKR1C1, BASP1, ERP29, SRPRA, RPS17, RPL28, HIF1A, KTN1, PSMB6, USP3, MAGED2, YWHAQ,
TPBG, DYNLT1, DSG2, FGA, PSAP, RABAC1, ATP2A2, RPS7, CAMK2N1, SLC1A5, NOMO2, NBPF10, UBE2E1, TBCB, PSMB3, MYL6, SPCS2P4, YARS1, CMTM6, RPL37, TSPO, TXN, SDCBP, ALDH3A1, COX8A,
NNMT, TM4SF1
